Organism: Homo sapiens
Source: Harmonizome dataset Tahoe Therapeutics Tahoe 100M Perturbation Atlas
Set type: drug perturbation
Association: gene-drug perturbation associations by differential expression of gene following drug perturbation
Measurement: gene expression by RNA-seq

Increased expression (100):
- KMT2E (lysine methyltransferase 2E (inactive))
- PABPC1 (poly(A) binding protein cytoplasmic 1)
- GOLGA4 (golgin A4)
- USP3 (ubiquitin specific peptidase 3)
- GPRC5A (G protein-coupled receptor class C group 5 member A)
- CCNL1 (cyclin L1)
- MATR3 (matrin 3)
- FAM3C (FAM3 metabolism regulating signaling molecule C)
- ZNF292 (zinc finger protein 292)
- TSC22D2 (TSC22 domain family member 2)
- RNF145 (ring finger protein 145)
- ELF3 (E74 like ETS transcription factor 3)
- FTL (ferritin light chain)
- TFG (trafficking from ER to golgi regulator)
- LUC7L3 (LUC7 like 3 pre-mRNA splicing factor)
- ESYT2 (extended synaptotagmin 2)
- RBM25 (RNA binding motif protein 25)
- NCKAP1 (NCK associated protein 1)
- XPO1 (exportin 1)
- UGCG (UDP-glucose ceramide glucosyltransferase)
- SLC20A1 (solute carrier family 20 member 1)
- TRA2A (transformer 2 alpha homolog)
- GARS1 (glycyl-tRNA synthetase 1)
- SEPTIN7 (septin 7)
- FXR1 (FMR1 autosomal homolog 1)
- ADAM17 (ADAM metallopeptidase domain 17)
- PPDPF (pancreatic progenitor cell differentiation and proliferation factor)
- MAP3K2 (mitogen-activated protein kinase kinase kinase 2)
- NKTR (natural killer cell triggering receptor)
- RNF149 (ring finger protein 149)
- NAMPT (nicotinamide phosphoribosyltransferase)
- RICTOR (RPTOR independent companion of MTOR complex 2)
- RAB6A (RAB6A, member RAS oncogene family)
- H1-0 (H1.0 linker histone)
- PHC3 (polyhomeotic homolog 3)
- RTN4 (reticulon 4)
- MIER1 (MIER1 transcriptional regulator)
- KMT2C (lysine methyltransferase 2C)
- OGA (O-GlcNAcase)
- GPCPD1 (glycerophosphocholine phosphodiesterase 1)
- RAB1A (RAB1A, member RAS oncogene family)
- SREK1 (splicing regulatory glutamic acid and lysine rich protein 1)
- SUCO (SUN domain containing ossification factor)
- TXNIP (thioredoxin interacting protein)
- PCBP2 (poly(rC) binding protein 2)
- FNBP1L (formin binding protein 1 like)
- RBPJ (recombination signal binding protein for immunoglobulin kappa J region)
- CAPZA2 (capping actin protein of muscle Z-line subunit alpha 2)
- FAR1 (fatty acyl-CoA reductase 1)
- LMTK2 (lemur tail kinase 2)
- PDS5B (PDS5 cohesin associated factor B)
- PTBP3 (polypyrimidine tract binding protein 3)
- UBA6 (ubiquitin like modifier activating enzyme 6)
- TPX2 (TPX2 microtubule nucleation factor)
- CST3 (cystatin C)
- ARRDC3 (arrestin domain containing 3)
- VAPA (VAMP associated protein A)
- LRRFIP2 (LRR binding FLII interacting protein 2)
- SNX9 (sorting nexin 9)
- DPM1 (dolichyl-phosphate mannosyltransferase subunit 1, catalytic)
- MAP4K5 (mitogen-activated protein kinase kinase kinase kinase 5)
- GCLC (glutamate-cysteine ligase catalytic subunit)
- ZFP36 (ZFP36 zinc finger CCCH-type)
- PIK3C2A (phosphatidylinositol-4-phosphate 3-kinase catalytic subunit type 2 alpha)
- TXNRD1 (thioredoxin reductase 1)
- RIOK3 (RIO kinase 3)
- RAB18 (RAB18, member RAS oncogene family)
- MAP1LC3B (microtubule associated protein 1 light chain 3 beta)
- TMEM41B (transmembrane protein 41B)
- TNRC6A (trinucleotide repeat containing adaptor 6A)
- TGFBR2 (transforming growth factor beta receptor 2)
- ERO1A (endoplasmic reticulum oxidoreductase 1 alpha)
- BCLAF1 (BCL2 associated transcription factor 1)
- PELI1 (pellino E3 ubiquitin protein ligase 1)
- CHMP2B (charged multivesicular body protein 2B)
- RDX (radixin)
- GGNBP2 (gametogenetin binding protein 2)
- DPY19L1 (dpy-19 like C-mannosyltransferase 1)
- PNISR (PNN interacting serine and arginine rich protein)
- ACBD3 (acyl-CoA binding domain containing 3)
- CENPF (centromere protein F)
- NPEPPS (aminopeptidase puromycin sensitive)
- PTEN (phosphatase and tensin homolog)
- MTF2 (metal response element binding transcription factor 2)
- FMR1 (fragile X messenger ribonucleoprotein 1)
- RRAS2 (RAS related 2)
- SKIC3 (SKI3 subunit of superkiller complex)
- NUP58 (nucleoporin 58)
- LOC102724023 (glutamine amidotransferase class 1 domain containing 3B)
- ORC4 (origin recognition complex subunit 4)
- UBE2B (ubiquitin conjugating enzyme E2 B)
- RYK (receptor like tyrosine kinase)
- SRP54 (signal recognition particle 54)
- DNAJC1 (DnaJ heat shock protein family (Hsp40) member C1)
- LUC7L2 (LUC7 like 2, pre-mRNA splicing factor)
- FOSL1 (FOS like 1, AP-1 transcription factor subunit)
- TOP2A (DNA topoisomerase II alpha)
- REPS1 (RALBP1 associated Eps domain containing 1)
- HIF1A (hypoxia inducible factor 1 subunit alpha)
- CDK2AP2 (cyclin dependent kinase 2 associated protein 2)

Decreased expression (100):
- MAML2 (mastermind like transcriptional coactivator 2)
- PTPRN2 (protein tyrosine phosphatase receptor type N2)
- BCL2L1 (BCL2 like 1)
- NFAT5 (nuclear factor of activated T cells 5)
- VCL (vinculin)
- AGAP1 (ArfGAP with GTPase domain, ankyrin repeat and PH domain 1)
- ABTB2 (ankyrin repeat and BTB domain containing 2)
- SMURF2 (SMAD specific E3 ubiquitin protein ligase 2)
- NCEH1 (neutral cholesterol ester hydrolase 1)
- EHBP1 (EH domain binding protein 1)
- IMMP2L (inner mitochondrial membrane peptidase subunit 2)
- DCBLD2 (discoidin, CUB and LCCL domain containing 2)
- ZBTB20 (zinc finger and BTB domain containing 20)
- MYO1E (myosin IE)
- GMDS (GDP-mannose 4,6-dehydratase)
- RALY (RALY heterogeneous nuclear ribonucleoprotein)
- CEMIP (cell migration inducing hyaluronidase 1)
- SLC20A2 (solute carrier family 20 member 2)
- IFRD1 (interferon related developmental regulator 1)
- CDC42BPA (CDC42 binding protein kinase alpha)
- ANXA2 (annexin A2)
- PTPRK (protein tyrosine phosphatase receptor type K)
- INTS6 (integrator complex subunit 6)
- FAT1 (FAT atypical cadherin 1)
- ZSWIM6 (zinc finger SWIM-type containing 6)
- SLC12A2 (solute carrier family 12 member 2)
- KRT18 (keratin 18)
- CADPS (calcium dependent secretion activator)
- PATJ (PATJ crumbs cell polarity complex component)
- ROCK2 (Rho associated coiled-coil containing protein kinase 2)
- ZBTB38 (zinc finger and BTB domain containing 38)
- SDK1 (sidekick cell adhesion molecule 1)
- SAMD4A (sterile alpha motif domain containing 4A)
- KRT8 (keratin 8)
- EXOC4 (exocyst complex component 4)
- TNFRSF21 (TNF receptor superfamily member 21)
- STAT1 (signal transducer and activator of transcription 1)
- NEBL (nebulette)
- FNDC3B (fibronectin type III domain containing 3B)
- AHNAK (AHNAK nucleoprotein)
- CDK13 (cyclin dependent kinase 13)
- DLG1 (discs large MAGUK scaffold protein 1)
- NKD1 (NKD inhibitor of Wnt signaling pathway 1)
- EPB41L1 (erythrocyte membrane protein band 4.1 like 1)
- ANKHD1 (ankyrin repeat and KH domain containing 1)
- ASAP1 (ArfGAP with SH3 domain, ankyrin repeat and PH domain 1)
- SNTB1 (syntrophin beta 1)
- PCSK5 (proprotein convertase subtilisin/kexin type 5)
- CUX1 (cut like homeobox 1)
- SERPINE2 (serpin family E member 2)
- RUNX1 (RUNX family transcription factor 1)
- CTNNA1 (catenin alpha 1)
- CTNNA2 (catenin alpha 2)
- TPT1 (tumor protein, translationally-controlled 1)
- PARP14 (poly(ADP-ribose) polymerase family member 14)
- PMEPA1 (prostate transmembrane protein, androgen induced 1)
- UBAP2 (ubiquitin associated protein 2)
- SMAD3 (SMAD family member 3)
- LPP (LIM domain containing preferred translocation partner in lipoma)
- GOLGB1 (golgin B1)
- MYH14 (myosin heavy chain 14)
- TAS2R14 (taste 2 receptor member 14)
- KCNH8 (potassium voltage-gated channel subfamily H member 8)
- RAB7A (RAB7A, member RAS oncogene family)
- EGR1 (early growth response 1)
- OSBPL10 (oxysterol binding protein like 10)
- EXT1 (exostosin glycosyltransferase 1)
- MYOF (myoferlin)
- OXSR1 (oxidative stress responsive kinase 1)
- PLSCR1 (phospholipid scramblase 1)
- ZMYND8 (zinc finger MYND-type containing 8)
- LIMS1 (LIM zinc finger domain containing 1)
- NR6A1 (nuclear receptor subfamily 6 group A member 1)
- ETV6 (ETS variant transcription factor 6)
- ARHGAP26 (Rho GTPase activating protein 26)
- ARIH1 (ariadne RBR E3 ubiquitin protein ligase 1)
- APLP2 (amyloid beta precursor like protein 2)
- SMAD2 (SMAD family member 2)
- MACC1 (MET transcriptional regulator MACC1)
- RABGEF1 (RAB guanine nucleotide exchange factor 1)
- PRELID2 (PRELI domain containing 2)
- CMIP (c-Maf inducing protein)
- TRIO (trio Rho guanine nucleotide exchange factor)
- TGFA (transforming growth factor alpha)
- PCLO (piccolo presynaptic cytomatrix protein)
- WWC1 (WW and C2 domain containing 1)
- EZR (ezrin)
- NFIA (nuclear factor I A)
- TIMP2 (TIMP metallopeptidase inhibitor 2)
- ACTN4 (actinin alpha 4)
- EGFR (epidermal growth factor receptor)
- RCOR1 (REST corepressor 1)
- GPHN (gephyrin)
- CD55 (CD55 molecule (Cromer blood group))
- FRMD5 (FERM domain containing 5)
- PDLIM5 (PDZ and LIM domain 5)
- TJP1 (tight junction protein 1)
- HSP90AA1 (heat shock protein 90 alpha family class A member 1)
- RAB10 (RAB10, member RAS oncogene family)
- RAD51B (RAD51 paralog B)

Gene list: Carbidopa (monohydrate)_SW1417
Carbidopa (monohydrate) perturbation in SW1417 cell line (Tahoe Therapeutics)
